AD-86-ES28_0.1uM
Homo sapiens, Harmonizome dataset NIBR DRUG-seq U2OS MoA Box Gene Expression Profiles

Dose=0.1uM, LY2033298, M4 positive allosteric modulator targeting CHRM4 (Novartis, 11536903)

Link: https://pubchem.ncbi.nlm.nih.gov/compound/11536903
Set type: drug perturbation
Association: gene-drug perturbation associations by differential expression of gene following drug perturbation
Measurement: gene expression by RNA-seq

Increased expression (36):
- NPC2 (NPC intracellular cholesterol transporter 2)
- RPL32 (ribosomal protein L32)
- SRP14 (signal recognition particle 14)
- RPL10A (ribosomal protein L10a)
- PPDPF (pancreatic progenitor cell differentiation and proliferation factor)
- RPS4X (ribosomal protein S4 X-linked)
- CXCL14 (C-X-C motif chemokine ligand 14)
- RPL23 (ribosomal protein L23)
- AP4M1 (adaptor related protein complex 4 subunit mu 1)
- RPS16 (ribosomal protein S16)
- RPL27A (ribosomal protein L27a)
- LMCD1 (LIM and cysteine rich domains 1)
- FXYD6-FXYD2 (FXYD6-FXYD2 readthrough)
- COPG2 (coat protein complex I subunit gamma 2)
- MAGED1 (MAGE family member D1)
- RPS27A (ribosomal protein S27a)
- RPS17 (ribosomal protein S17)
- RBM47 (RNA binding motif protein 47)
- RPS8 (ribosomal protein S8)
- APOBEC3B (apolipoprotein B mRNA editing enzyme catalytic subunit 3B)
- RPL39 (ribosomal protein L39)
- GID8 (GID complex subunit 8 homolog)
- GNAS (GNAS complex locus)
- RPS12 (ribosomal protein S12)
- IFI27L2 (interferon alpha inducible protein 27 like 2)
- RPS23 (ribosomal protein S23)
- GSN (gelsolin)
- HBP1 (HMG-box transcription factor 1)
- SFTPA2 (surfactant protein A2)
- RPL31 (ribosomal protein L31)
- CDKN3 (cyclin dependent kinase inhibitor 3)
- RPS13 (ribosomal protein S13)
- KDM5B (lysine demethylase 5B)
- TMEM135 (transmembrane protein 135)
- TAF7 (TATA-box binding protein associated factor 7)
- PHF6 (PHD finger protein 6)

Decreased expression (319):
TAGLN2, TXNRD2, KRT81, SELENOW, AP1M2, RHOC, LMNA, PHLDA3, PYCR1, GADD45GIP1, OAZ1, CAVIN1, MZT2B, CCDC85B, FJX1, TFDP1, C19orf33, SERF2, SRMS, PVR, TIMM13, GPC1, SART1, GPX1, REXO2,
ADRM1, SELENOH, ARHGDIA, TXNL4A, CDC34, SNRPB, AP1S1, MYEOV, PSMD13, MRPL12, SDC4, CCNI, CENPX, MT1E, RASSF7, IFRD2, FSTL3, AP2S1, LY6E, CD320, SAMHD1, TUBB, GUK1, FKBP4, YIF1B,
SMPD4, BAD, TSPO, PRMT1, JPT1, DPP9, TFPT, NHP2, EIF4EBP1, GRINA, HMGA1, TK1, PLIN3, NUMB, GPX4, EXT1, RANGAP1, EXOSC5, HSPD1, RPS19BP1, RANBP3, MOB3B, TUFM, TAGLN, S100A9,
ATP5F1D, HRNR, TNFRSF12A, CSRP1, PPP1R14B, AURKAIP1, PEA15, MAZ, MAD2L2, AGAP3, MRPS34, PTPRN, MYL9, DOHH, CDPF1, COA4, NPM3, MZT2A, C11orf68, AMFR, CREB3L4, NTMT1, FLNC, SEMA7A, RPS2,
GEMIN6, CTIF, NEUROD1, PSMD3, AUP1, SPANXB1, METTL26, MCAM, ARSI, EDN2, CDT1, MISP, PCBP4, SHMT1, GPNMB, NPPB, SNAPC1, DUSP7, P4HTM, ANTKMT, MRPL13, TSR3, EIF3G, SLC2A1, PFN1,
ALDOC, MYBL2, DMTN, TOR4A, CIAO2B, CHAC1, MAP2K3, INF2, TUBB6, TMED3, STIMATE, TRABD, TMUB1, TXN2, MCRIP2, ENO1, HNRNPL, EIF5AL1, THY1, COTL1, GDPD5, CLPP, PDZD2, DEDD2, MYDGF,
NUDT16L1, CD151, EMC6, AXL, DNAJB2, EZR, STIP1, RNF187, SELENOM, ABHD12, NANS, MMP24OS, CDC42EP1, EIF3I, WBP11, ZNF593, FKBP2, TTLL4, IPO4, LSM10, HYAL2, PLEKHJ1, SCAP, GNB2, ST6GALNAC4,
BET1L, ITPA, NME4, USP3, VDAC2, JDP2, SEC61A1, SMIM10L1, FDX1, SKA3, IBA57, SMUG1, PHB2, SLC25A39, GMEB2, TBCB, AP1B1, KCNN4, APRT, TRAF7, ACTN4, RALY, VPS72, MBLAC1, NECTIN2,
DPH2, TIMM44, NDST1, MAP7D1, TLCD1, TRAFD1, BCL7C, SH3BP4, TOP3B, INPPL1, SCHIP1, DRAP1, MED30, LSM2, MXRA8, DTYMK, CLUH, EEF2, TGM1, SLC8B1, MCC, PPIF, MTLN, SHMT2, TMEM160,
MAD1L1, FRMD6, MRPS22, INPP5E, LOC112694756, TJAP1, TRAF4, EEF1A2, CNPY2, SH3D19, GCFC2, ABCF3, TSEN54, SLC35C1, SH3BGRL3, MTMR10, BOP1, RRAD, L3HYPDH, EGLN2, TM9SF3, ATXN7L2, QSOX1, ILK, DDAH2,
SLC75A1, KRT80, YDJC, UBE2C, MPST, C19orf81, ETHE1, NINJ1, EMD, RAD54L2, BMP4, NR2F6, CIAO3, DBNL, RAB1B, BOLA3, LSR, MRPS2, TTLL12, NDUFAB1, CISD3, GPS1, CRIM1, UHMK1, RRP7A,
ATOX1, PMPCA, C16orf95, DXO, FES, CYB5A, CARD10, KLHL21, EIF4G1, DNASE2, TAC4, PWP2, ABL1, SSNA1, COMMD4, MED27, PTGES3L-AARSD1, SLC52A2, MICAL3, PYURF, TRPM2, MBOAT7, VKORC1L1, UCHL3, TREX1,
TRIB3, USP5, NME1-NME2, TUBA3C, SAE1, EGFL7, CD81, TSPAN9, MPV17L2, PAXX, ACOT8, MRPL3, INO80E, OPA3, PHF5A, SDF4, UQCC2, RRAS, RANGRF
